# Olanzapine

Organism: Homo sapiens
Source: Harmonizome dataset DeepCoverMOA Drug Mechanisms of Action
Set type: drug perturbation
Association: gene-small molecule associations by differential expression of gene following small molecule perturbation
Measurement: protein expression by mass spectrometry

A benzodiazepine that has formula C17H20N4S. (Chemical Entities of Biological Interest Ontology, CHEBI_7735)

High expression (99):
- TSPAN3 (tetraspanin 3)
- TMC4 (transmembrane channel like 4)
- DCLK2 (doublecortin like kinase 2)
- CD63 (CD63 molecule)
- POLR1H (RNA polymerase I subunit H)
- RASSF3 (Ras association domain family member 3)
- MTSS2 (MTSS I-BAR domain containing 2)
- SASH1 (SAM and SH3 domain containing 1)
- ITGB3BP (integrin subunit beta 3 binding protein)
- DAPK2 (death associated protein kinase 2)
- CCDC14 (coiled-coil domain containing 14)
- PTPRD (protein tyrosine phosphatase receptor type D)
- FRMPD3 (FERM and PDZ domain containing 3)
- DOCK11 (dedicator of cytokinesis 11)
- MT-ND5 (mitochondrially encoded NADH dehydrogenase 5)
- TRIB3 (tribbles pseudokinase 3)
- TTLL4 (tubulin tyrosine ligase like 4)
- PTTG1IP (PTTG1 interacting protein)
- ZNF696 (zinc finger protein 696)
- ANAPC11 (anaphase promoting complex subunit 11)
- SYN2 (synapsin II)
- CABLES2 (Cdk5 and Abl enzyme substrate 2)
- ZNF777 (zinc finger protein 777)
- DERPC (DERPC proline and glycine rich nuclear protein)
- SLC25A14 (solute carrier family 25 member 14)
- B4GALT2 (beta-1,4-galactosyltransferase 2)
- PKHD1L1 (PKHD1 like 1)
- TMEM9 (transmembrane protein 9)
- MYRF (myelin regulatory factor)
- ELK3 (ETS transcription factor ELK3)
- PPP1R15B (protein phosphatase 1 regulatory subunit 15B)
- CNTRL (centriolin)
- C2orf42 (chromosome 2 open reading frame 42)
- ZNF324 (zinc finger protein 324)
- TTC38 (tetratricopeptide repeat domain 38)
- ALDH3B1 (aldehyde dehydrogenase 3 family member B1)
- TRAF5 (TNF receptor associated factor 5)
- OTULIN (OTU deubiquitinase with linear linkage specificity)
- HLA-F (major histocompatibility complex, class I, F)
- COMMD6 (COMM domain containing 6)
- CHCHD2P9 (coiled-coil-helix-coiled-coil-helix domain containing 2 pseudogene 9)
- PABIR1 (PP2A Aalpha (PPP2R1A) and B55A (PPP2R2A) interacting phosphatase regulator 1)
- DUSP5 (dual specificity phosphatase 5)
- PAFAH1B2 (platelet activating factor acetylhydrolase 1b catalytic subunit 2)
- ZNHIT1 (zinc finger HIT-type containing 1)
- FMNL3 (formin like 3)
- ZMYND19 (zinc finger MYND-type containing 19)
- PIP5K1A (phosphatidylinositol-4-phosphate 5-kinase type 1 alpha)
- ENOX2 (ecto-NOX disulfide-thiol exchanger 2)
- PLPP3 (phospholipid phosphatase 3)
- VIM (vimentin)
- ADM (adrenomedullin)
- ERRFI1 (ERBB receptor feedback inhibitor 1)
- MLF1 (myeloid leukemia factor 1)
- MPV17L2 (MPV17 mitochondrial inner membrane protein like 2)
- HNRNPA1 (heterogeneous nuclear ribonucleoprotein A1)
- SYTL3 (synaptotagmin like 3)
- ZNF335 (zinc finger protein 335)
- EGR1 (early growth response 1)
- TAF1A (TATA-box binding protein associated factor, RNA polymerase I subunit A)
- COQ10B (coenzyme Q10B)
- FBRSL1 (fibrosin like 1)
- AGRN (agrin)
- HEXIM2 (HEXIM P-TEFb complex subunit 2)
- SPATA2L (spermatogenesis associated 2 like)
- LIFR (LIF receptor subunit alpha)
- TMEM106C (transmembrane protein 106C)
- MYNN (myoneurin)
- FAT4 (FAT atypical cadherin 4)
- FOSL1 (FOS like 1, AP-1 transcription factor subunit)
- PXMP4 (peroxisomal membrane protein 4)
- CDKN3 (cyclin dependent kinase inhibitor 3)
- LAMA3 (laminin subunit alpha 3)
- RHBDF1 (rhomboid 5 homolog 1)
- SINHCAF (SIN3-HDAC complex associated factor)
- CNTLN (centlein)
- PDE3B (phosphodiesterase 3B)
- MLPH (melanophilin)
- HSP90AA4P (heat shock protein 90 alpha family class A member 4, pseudogene)
- R3HCC1L (R3H domain and coiled-coil containing 1 like)
- ZWINT (ZW10 interacting kinetochore protein)
- DNAJC22 (DnaJ heat shock protein family (Hsp40) member C22)
- ZRANB1 (zinc finger RANBP2-type containing 1)
- WDFY2 (WD repeat and FYVE domain containing 2)
- UBE2A (ubiquitin conjugating enzyme E2 A)
- UBTD1 (ubiquitin domain containing 1)
- LTBR (lymphotoxin beta receptor)
- ZNF276 (zinc finger protein 276)
- CCN3 (cellular communication network factor 3)
- PAH (phenylalanine hydroxylase)
- AEN (apoptosis enhancing nuclease)
- DNLZ (DNL-type zinc finger)
- SH3RF2 (SH3 domain containing ring finger 2)
- BAIAP2 (BAR/IMD domain containing adaptor protein 2)
- COX16 (cytochrome c oxidase assembly factor COX16)
- PPP1R11 (protein phosphatase 1 regulatory inhibitor subunit 11)
- MTUS2 (microtubule associated scaffold protein 2)
- ITGA7 (integrin subunit alpha 7)
- MKNK2 (MAPK interacting serine/threonine kinase 2)

Low expression (100):
MYH13, H2AC18, C15orf61, NAAA, AZGP1, PEG10, CLIC3, PLA2G4B, SNX15, KIF27, SNRPF, ABCA12, FBXL20, DRC4, ABHD3, UBAP1, AMACR, SIRT3, FAM124A, REEP1, ECHS1, IER3IP1, PIP, VGF, CYP27B1,
TYSND1, TM7SF3, MFHAS1, CCNDBP1, CRY1, YPEL5, STX2, NDOR1, TTC39A, PDP2, TACSTD2, PITX1, PPT1, BRD7, FHIP1A, HECA, TESC, ADCK5, EPM2AIP1, ERO1B, ZNF524, CYB5A, UQCRH, SYTL1, RNASET2,
RAB27B, PEX13, ZSCAN31, LAMA2, TAF10, ZBTB17, PPP2R3C, COL6A3, OASL, EAF1, SPIRE2, ATP6V1F, PPP3R1, KDM4C, USF1, NOL3, DUSP7, PPTC7, MIDN, ORMDL1, GADD45GIP1, DNAL4, MITD1, GPR108, ENPP5,
GSTM5, AIRIM, AHI1, MRPS14, PRMT6, TMTC2, GPR179, LRP6, WDR19, RALGAPA2, OGG1, IL17RA, SP140, ZNF451, VHL, S100A14, LGALS3, DDX60L, PARD6G, ETV6, NOP10, EPN3, NR4A2, WARS2, KIRREL1

Link: https://pubchem.ncbi.nlm.nih.gov/compound/135398745
